Set: ursodeoxycholic acid mus musculus gpl8321 gse21266 chdir
Species: Mus musculus
Database: Enrichr library Drug Perturbations from GEO 2014
Study: GSE21266
Set type: genes differentially expressed after treatment with a drug or compound
Resource: http://www.ncbi.nlm.nih.gov/geo/

Up-regulated or higher (45):
- Lgals9 (lectin, galactose binding, soluble 9)
- Nupr1 (nuclear protein transcription regulator 1)
- Zfand5 (zinc finger, AN1-type domain 5)
- Wfdc2 (WAP four-disulfide core domain 2)
- Pmp22 (peripheral myelin protein 22)
- Il18 (interleukin 18)
- Sult1a1 (sulfotransferase family 1A, phenol-preferring, member 1)
- Egr1 (early growth response 1)
- Xist (inactive X specific transcripts)
- Zfp36 (zinc finger protein 36)
- Rhob (ras homolog family member B)
- Rsad2 (radical S-adenosyl methionine domain containing 2)
- Klf6 (Kruppel-like transcription factor 6)
- Ivns1abp (influenza virus NS1A binding protein)
- Tgm3 (transglutaminase 3, E polypeptide)
- Nr4a1 (nuclear receptor subfamily 4, group A, member 1)
- H2bc24 (H2B clustered histone 24)
- H1f0 (H1.0 linker histone)
- Fxyd4 (FXYD domain-containing ion transport regulator 4)
- Ahnak (AHNAK nucleoprotein)
- Klf4 (Kruppel-like transcription factor 4 (gut))
- Atf3 (activating transcription factor 3)
- Ubc (ubiquitin C)
- Pigr (polymeric immunoglobulin receptor)
- Ca4 (carbonic anhydrase 4)
- Ier2 (immediate early response 2)
- Ca2 (carbonic anhydrase 2)
- Isg15 (ISG15 ubiquitin-like modifier)
- Sycn (syncollin)
- Ifit1 (interferon-induced protein with tetratricopeptide repeats 1)
- Jun (Jun proto-oncogene, AP-1 transcription factor subunit)
- Thbs1 (thrombospondin 1)
- Ccnd2 (cyclin D2)
- Dmbt1 (deleted in malignant brain tumors 1)
- Krt18 (keratin 18)
- H1f2 (H1.2 linker histone, cluster member)
- Abcb1a (ATP-binding cassette, sub-family B member 1A)
- Txnip (thioredoxin interacting protein)
- Btg2 (BTG anti-proliferation factor 2)
- Cldn8 (claudin 8)
- Cyp2c55 (cytochrome P450, family 2, subfamily c, polypeptide 55)
- Slc20a1 (solute carrier family 20, member 1)
- Arl4a (ADP-ribosylation factor-like 4A)
- H3f3b (H3.3 histone B)
- H2bc4 (H2B clustered histone 4)

Down-regulated or lower (100):
Rps16-ps2, Actb, Eno1, Mif, Hnrnpab, Ybx3, Ly6c1, LOC630855, Hspa8, Cox4i1, Slpi, Pyy, Scd2, Aqp8, Rpl14, Klk1, Ldha, Gsta13, Rps18, Retnlb, Hsp90ab1, Hspa5, Higd1a, Spink1, Gapdh,
Atp5me, Tmsb10, Rn18s, Rpl10, Hspa1b, Gm5805, Scd1, Tmigd1, Rpl18, Cycs, Gpr15lg, Uqcrh, Saa2, Gpx2, S100a10, Nme1, Hsp90b1, Agr2, Hsph1, Mdh2, Calm1, Krt19, Selenop, Stt3a, Psmb7,
GM19820, Mtmr11, Manf, Mdh1, Tpi1, Mptx1, Rps17, Gpi1, Prelid1, Ndufa11, Cyc1, Akr1c12, Rpl35, Tma7, Anxa4, Tfrc, Mt2, Aldoa, Zg16, Slc25a5, Rps8, Hsp90aa1, Pgam1, Samm50, Dynll1,
Reg4, Mgst1, Pfn1, Eif4a1, Gm3579, Eno1b, LOC100044508, Rpl37, Hspd1, Eif5a, Erdr1x, S100g, Eif1, 1810065E05Rik, Gm6788, Rpl7, Mrpl12, Psmc4, Rpl13a, Zfp526, Pgk1, 4932703K07Rik, Insl5, Dnaja1, Cox6c
